Gene set: BRD-K09299610_4-(6-methoxynaphthalen-2-yl)-N,N-diphenyl-1H-1,2,3-triazole-1-carboxamide_VCAP_6.0_h_10.0_um
Species: Homo sapiens
Database: Harmonizome dataset LINCS L1000 CMAP Signatures of Differentially Expressed Genes for Small Molecules
Set type: small molecule perturbation
Association: gene-small molecule associations by differential expression of gene following small molecule perturbation
Measurement: gene expression by L1000 assay

Increased expression (34):
- 1060P11.3
- CALR (calreticulin)
- CCL20 (C-C motif chemokine ligand 20)
- CCR2 (C-C motif chemokine receptor 2)
- CDH1 (cadherin 1)
- CETN2 (centrin 2)
- CYP51A1 (cytochrome P450 family 51 subfamily A member 1)
- DHCR24 (24-dehydrocholesterol reductase)
- DHCR7 (7-dehydrocholesterol reductase)
- EBP (EBP cholestenol delta-isomerase)
- FABP6 (fatty acid binding protein 6)
- FDFT1 (farnesyl-diphosphate farnesyltransferase 1)
- FDPS (farnesyl diphosphate synthase)
- GABRE (gamma-aminobutyric acid type A receptor subunit epsilon)
- HMGCR (3-hydroxy-3-methylglutaryl-CoA reductase)
- HMGCS1 (3-hydroxy-3-methylglutaryl-CoA synthase 1)
- HOXB2 (homeobox B2)
- IDI1 (isopentenyl-diphosphate delta isomerase 1)
- INSIG1 (insulin induced gene 1)
- LDLR (low density lipoprotein receptor)
- LEF1 (lymphoid enhancer binding factor 1)
- LSS (lanosterol synthase)
- MEG3 (maternally expressed 3)
- MSMO1 (methylsterol monooxygenase 1)
- NFE2L2 (NFE2 like bZIP transcription factor 2)
- NSDHL (NAD(P) dependent 3-beta-hydroxysteroid dehydrogenase NSDHL)
- PLP2 (proteolipid protein 2)
- QPCT (glutaminyl-peptide cyclotransferase)
- RNF128 (ring finger protein 128)
- SC5D (sterol-C5-desaturase)
- SCD (stearoyl-CoA desaturase)
- SQLE (squalene epoxidase)
- THBS2 (thrombospondin 2)
- VEGFA (vascular endothelial growth factor A)

Decreased expression (15):
- AKR1C1 (aldo-keto reductase family 1 member C1)
- AKR1C2 (aldo-keto reductase family 1 member C2)
- BST2 (bone marrow stromal cell antigen 2)
- CCNF (cyclin F)
- CLEC2B (C-type lectin domain family 2 member B)
- CLU (clusterin)
- IFITM2 (interferon induced transmembrane protein 2)
- PRPF4 (pre-mRNA splicing tri-snRNP complex factor PRPF4)
- RBPMS (RNA binding protein, mRNA processing factor)
- SPATA20 (spermatogenesis associated 20)
- STOM (stomatin)
- TCIM (transcriptional and immune response regulator)
- TFPI (tissue factor pathway inhibitor)
- TM4SF1 (transmembrane 4 L six family member 1)
- USP1 (ubiquitin specific peptidase 1)
